CRCGN014_HEPG2_3H:E20
Homo sapiens, Harmonizome dataset Carcinogenome Chemical Perturbation Carcinogenicity Signatures

p,p'-dichlorodiphenyl sulfone 40.4 um perturbation at 3 h in HEPG2 (Carcinogenome)

Set type: small molecule perturbation
Association: gene-small molecule perturbation associations by differential expression of gene following small molecule perturbation
Measurement: gene expression by L1000 assay

Increased expression (26):
PPARG, ABHD6, INPP4B, MAMLD1, STK10, LAGE3, HOXA10, DDX10, IKBKE, HERC6, ABCC5, GATA2, CARMIL1, LSR, NR1H2, NOTCH1, SNAP25, STIMATE, CSK, GSTZ1, HPRT1, CEP57, MCUR1, VGLL4, KIF14,
MAP7

Decreased expression (13):
GNAS, CPSF4, ZNF586, CCDC86, DNM1L, CCNB2, TLR4, PCNA, HMGCS1, MAPK13, HMOX1, PKIG, CCNB1
